Set: 3d CMP
Species: Rattus norvegicus
Database: Enrichr library TG GATES 2020
Set type: genes differentially expressed in rat or human cells and tissues after a compound
Resource: https://toxico.nibiohn.go.jp/english/

Genes (218):
6430548M08Rikl, Acaa2, Acaca, Acad11, Acat1, Aco1, Acot1, Acot2, Acot4, Acsf2, Adh4, Adh7, Adipor2, Adora1, Ahsp, Aig1, Akr7a3, Alas2, Aldh1a1, Aldh1b1, Alox15, Ano7, Anp32a, Anxa7, Ap1s2,
Apoa4, Atp2b2, Avpr1a, Bckdha, Bcl6b, Bmf, Bola3, Bpgm, C8h11orf65, Ccdc77, Ccl6, Ccn2, Ccnd1, Cd163, Cd63, Cdc42ep1, Cidea, Clic2, Cmtm6, Cmya5, Col1a2, Col3a1, Col4a1, Col4a5, Col6a3,
Coq10a, Cotl1, Cpt2, Crat, Crem, Crot, Crym, Csad, Csrp1, Ctla2a, Cxadr, Cxcl10, Cxcl9, Cyfip2, Cyp26b1, Cyp2d4, Cyp2j4, Cyp3a23-3a1, Cyp4a1, Cyp8b1, Dab1, Decr1, Decr2, Dhrs4, Dmac2l,
Dusp1, Ech1, Echdc3, Eci1, Ednra, Eeig2, Ehbp1, Ehhadh, Eif4ebp3, Elovl2, Epb41l1, Epcam, Ephx1, Ephx2, Exosc3, Fabp5, Fads2, Fam89a, Fasn, Fcna, Fgl2, Fhl2, Filip1l, Fitm2, Fmo5,
Fstl1, Fundc2, Gatb, Gatm, Gcdh, Gde1, Glipr1, Glyatl2, Gpr108, Grb10, Gsta3, Gstm7, Gulo, H1f0, Hadha, Hadhb, Hamp, Hbb-b1, Hdc, Hibch, Hsd17b6, Hsdl2, Hyal3, Id3, Idi1,
Igfbp2, Il33, INF2Q, Lect2, LOC100911030, LOC102550824, Lox, Loxl2, Lrat, Lrp3, Lrp5, Ltc4s, Mcrip2, Me1, Mest, Mmd2, Mup4l1, Nbn, Nrep, Oplah, Otub2, Pabpc4, Pcbd2, Pcsk6, Pex11a,
Pheta1, Pklr, Popdc2, Ppp1r14a, Prxl2b, Ptgr3, Pts, Pxdn, Pygl, Rab30, Rassf8, Rdh5, Rmdn2, Rnf6, Rnls, S100a8, S100a9, Sat2, Scd, Serpina7, Sez6, Slc13a3, Slc16a12, Slc25a20, Slc25a51l1,
Slc2a5, Slc34a2, Slc35d2, Slc4a1, Slc6a9, Slco1a4, Slco1a6, Slco1b2, Slpi, Smim1, Smoc1, Smurf2, Sorl1, Srgn, Srxn1, Stac3, Sult2a6, Tagln, Tcea3, Tgfb3, Tkfc, Tmem14c, Tmem164, Tmem86a, Tnfsf13,
Tpm2, Tppp, Trim2, Tspyl4, Tstd3, Ttc13, Txnip, Ugt2b34l1, Usp18, Vim, Vnn1, Vwa8, Wdr18, Wsb1, Xpnpep2, Xpnpep3, Ythdf2, Zfp385a
